Organism: Rattus norvegicus
Source: Enrichr library DrugMatrix
Set type: genes differentially expressed in rat or human cells and tissues after a compound
Resource: https://ntp.niehs.nih.gov/drugmatrix/

Up-regulated or higher (344):
Aadat, Abhd14b, Acaa2, Acot9, Acsm2, Adam10, Adi1, Adprs, Akr1a1, Akr7a3, Aldh6a1, Anapc5, Ankmy2, Ap2m1, Araf, Arf4, Arf5, Atp5f1d, Atp5mc1, Atp5mc2, Atp6v1c1, Atrnl1, Bbs2, Bckdhb, Bnip3l,
Brd2, Bsg, Btf3, C13h1orf116, C4bpa, C5h1orf210, Calb1, Calm2, Calm3, Camta2, Canx, Card19, Carhsp1, Cavin3, Cbr4, Ccl6, Ccng1, Cd63, Cd74, Cdc42, Cdc50a, Cdh1, Cdipt, Cdk1, Cdk19,
Cdo1, Cela1, Cert1, Chd7, Ciao2a, Cib1, Cln6, Cltrn, Cmpk1, Cndp1, Cnppd1, Col6a3, Comtd1, Copb2, Cops9, Cox14, Cox19, Cox7a2l, Creg1, Cryab, Crym, Cstb, Ctnnal1, Ctsl, Cuta,
Cxcl11, Cxxc5, Cyb5a, Dao, Dcn, Dcph1, Dhrs11, Dnaja2, Dnajc15, Dnpep, Dohh, Dusp11, Dusp7, Dync2li1, Dynll1, Eef1b2, Eif2b4, Eif2s1, Eif5, Emc10, Enpep, Epha4, Eps8l2, Erlin1, Fam111a,
Fbln5, Fgf9, Fkbp5, Fmc1, Fmo1, Fn3k, Fst, Fuom, Gal, Gc, Gclc, Gdi2, Ggh, Glul, Gng13, Gnmt, Gprc5c, Gpx3, Grn, Grpel1, Gss, Gsta2, Gstm1, Gstt1, Hand1,
Hbs1l, Hdac6, Higd1b, Hmga2, Hmgn1, Hprt1, Hsd17b2, Hspe1, Hypk, Id3, Igfbp3, Il33, Inmt, Isg20l1, Itpa, Ivns1abp, Kat2b, Kdelr2, Khk, Kiaa1191, Kif21a, Klc4, Klk1b3, Kmt2b, Kmt5a,
Krt7, Lage3, Lamtor1, Lamtor2, Larp4b, Ldha, Ldhb, Lmbrd1, LOC100910973, LOC103690178, LOC302085, Lrp1, Ltap1, Lypla2, Lyz2, Maf1, Manba, Manf, Mat2b, Mbl1, Mccc1, Mdh1, Mdh2, Me1, Mfn2,
Mgat1, Mgp, Mif, Mllt6, Mob4, Mrpl16, Mrpl17, Mrpl21, Mrpl28, Mrpl30, Mrpl43, Mrpl53, Mrpl9, Mrps12, Mrps24, Mrps25, Msrb1, Mxd4, Ndfip1, Ndufa3, Ndufb11, Ndufb8, Ndufs2, Nipsnap1, Nit1,
Nit2, Nrep, Nsmaf, Nubp1, Odc1, Pacc1, Paxx, Pcbp1, Pccb, Pde4b, Pdia3, Pfdn1, Pgam1, Phb2, Pisd, Plpp2, Pmvk, Pole4, Polr1c, Polr2i, Ppfia4, Ppp1r14a, Ppp1r1a, Ppp1r1b, Prdx1,
Prdx2, Prdx4, Proc, Psma4, Psma6, Psmb3, Psme1, Ptger3, Ptgr2, Pth2r, Ptpn18, Pttg1ip, Pxmp2, Rab29, Rab5if, Rarres2, Rasl10a, Rexo4, RGD1563521, Rhbdf1, Rhoc, Rhog, Rnaset2, Rnf10, Rnf128,
Rnf19a, Rnf5, Rpl12, Rpl32, Rps10, Rps11, Rps15, Rps19, Rps20, Rps3a, Rps5, Rps8, RT1-Da, S100a16, Sar1b, Scoc, Sdc2, Sdcbp, Sdf4, Sdhb, Sec11a, Selenof, Sert1, Sf3b2, Sfr1,
Sft2d2, Shisa5, Skic8, Slc22a12, Slc22a2, Slc27a2, Slc7a12, Slco1a1, Smad5, Snx3, Sod1, Sod2, Spp2, Src, Srsf11, Stard10, Stmp1, Stt3b, Sub1, Sult1a1, Dst, Swi5, Tagln2, Tarbp2, Tbca,
Tceal8, Tff3, Thap3, Thap4, Tmed7, Tmem126a, Tmem147, Tmem14c, Tmem176a, Tmem183a, Tmem205, Tmem50a, Tmem50b, Tns1, Tpt1, Tsc22d4, Tspan12, Ttc1, Tuba1b, Tubb4b, Tyrobp, Ube2b, Ubl3, Ubxn6, Ugdh,
Umod, Uqcc2, Uqcrc2, Uqcrh, Urah, Uxt, Vdac2, Vegfa, Vim, Vps29, Wbp2, Wfdc2, Xylb, Ybx1, Yipf1, Yipf5, Ywhag, Zc3h15-ps3, Zfand6

Down-regulated or lower (256):
Abhd14a, Abhd17c, Acadm, Acly, Acsl3, Acsl4, Acss2, Acta2, Acy1, Add3, Adora3, Agpat1, Agxt2, Ak2, Akr1b1, Akt1, Amfr, Apcs, Apoe, Arid2, Arpin, Aspa, Atp1b1, Atp2b1, Atp5f1c,
Atp5mc3, Atp5pb, Babam1, Banf1, Bkgd, Bpnt1, Bri3, Brox, Btg2, Bud31, Cbs, Ccl2, Ces1c, Chmp5, Churc1, Cisd1, Clcnka, Clns1a, Cmbl, Comt, Copz1, Cotl1, Cox7b, Cpeb4, Crat,
Crocc, Crtap, Cs, Ctsd, Cul3, Cycs, Ddc, Defb1, Dek, Depp1, Dgkg, Dhtkd1, Dio1, Dlat, Dmgdh, Dpp4, Dpp7, Dstn, Dus1l, Eci3, Egf, Entpd4, Ephx2, Etnk1, Ezr,
Fads1, Fam20c, Fam91a1, Fem1b, Fh, Flna, Fmo3, Folr1, Fos, Furin, Fxyd2, G3bp2, G6pc1, Gabarap, Galnt11, Gfm1, Ghdc, Glb1, Glmp, Glod5, Glyatl2, Gnb1, Grhpr, Gstp1, Gucy1b2,
Guk1, H1f0, Hadhb, Hao2, Hectd1, Herpud1, Hibadh, Hnrnpa1, Hnrnpk, Hrg, Hspa8, Iah1, Ibsp, Ifrd1, Igfbp5, Igsf11, Il16, Immt, Inhbe, Ip6k1, Irf2bpl, Ivd, Jun, Kansl2, Klc2,
Pnp, Lactb2, Lamp1, Laptm4b, Lmcd1, LOC690109, Lrp2, Lrpap1, Lyplal1, Macrod1, Man2c1, Map2k5, Mapk6, Memo1, Mgat3, Mogs, Mpc1, Mrfap1, Mrpl15, Msmo1, Mtarc2, Mvd, Myh9, Ndel1, Ndufv2,
Nedd8, Neurl2, Nfe2l2, Nherf1, Nlgn2, Nnt, Npc2, Nptxr, Nr1h4, Ola1, Ostf1, P4hb, Pah, Park7, Pbld1, Pck1, Pdcd6ip, Pdcl3, Pecr, Perp, Pex13, Pgk1, Phpt1, Pi4ka, Pitpnb,
Pklr, Plcg1, Plpbp, Pmpca, Pofut2, Popdc2, Ppfibp1, Ppp1cb, Prodh2, Prps1, Prss8, Psmd13, Psmd2, Psph, Pts, Pyroxd2, Rab11fip5, Rab6a, Rbbp7, Rbm39, Rbp1, Retsat, RGD1561181, RGD1564906, Rida,
Rnpep, Rnps1, Rpl10, Rpl10a, Rpl23, Rpl39, Rpl6, Rps17, Rps6, S100a4, Sae1, Sat2, Scn4a, Sdhd, Sephs2, Sharpin, Shmt2, Slc16a1, Slc19a1, Slc25a10, Slc25a25, Slc25a3, Slc25a30, Slc29a3, Slc37a4,
Slc39a8, Slc3a1, Slc4a4, Slpi, Smpd1, Snrnp27, Snw1, Sparc, Stmn1, Tacr1, Taldo1, Tcp1, Tgm2, Thrap3, Tmed2, Tmem252, Tmem256, Tnfsf12, Tpcn1, Tsc22d1, Tst, Txn1, Txnip, UGT1A6, Use1,
Uso1, Vdac3, Wdr1, Wls, Zfp36, Zfp36l1

Gene list: Cromolyn-1500 mg/kg in Water-Rat-Kidney-3d
